Gene list: pirinixic acid-495
Species: Homo sapiens
Database: Harmonizome dataset CMAP Signatures of Differentially Expressed Genes for Small Molecules
Set type: small molecule perturbation
Association: gene-small molecule associations by differential expression of gene following small molecule perturbation
Measurement: gene expression by microarray

Increased expression (100):
NABP2, XPNPEP2, DLK2, DNAJC1, DSCAM, ZNF32, P2RY6, PRKAB1, PDE12, SPN, KIAA0509, SERPINB1, VPS13D, PPAN, SEC23A, SGCD, CCDC71, ZC3H12A, HS3ST2, MMP25, ZNF460, ASB13, TRIM14, SOX14, BICRA,
WWP2, FGFBP1, MEF2D, TLE1, RASSF7, SIK3, TNNT1, HFE, SEC23IP, NUDT11, PTPN18, ZNF609, EGR4, FBXO11, PLAUR, KIR2DS1, RLN2, NPAT, C11orf68, USF2, PALM, HNRNPA1, SLIT2, UBA6, PRB1,
ASRGL1, CFAP70, HLA-E, PIP, ARR3, BUB1, RGS11, RRP1B, DRP2, ADM2, CD22, C6orf47, DCLRE1C, PIN1, SPDEF, RPS2, WDR48, ZNF586, YBX2, CEACAM6, AFF1, TMEM161A, COL11A2, LAPTM5, STAT5A,
TUT7, TCF3, CHAC1, TUBA4B, PRPF31, ZCCHC4, ANAPC2, MYL10, ZNF287, DNAJB5, ADAMTS2, BCAT2, DCTN2, NPTX1, BMAL1, HMGA1, IRGQ, NDRG2, STN1, AMPD3, CACFD1, NSMCE4A, SMARCC2, TRIM23, R3HDM1

Decreased expression (98):
- LHFPL6 (LHFPL tetraspan subfamily member 6)
- SPATA20 (spermatogenesis associated 20)
- GABRB2 (gamma-aminobutyric acid type A receptor subunit beta2)
- MNMIP1 (manchette microtubule inner protein 1)
- CA6 (carbonic anhydrase 6)
- NOS2 (nitric oxide synthase 2)
- RAB3A (RAB3A, member RAS oncogene family)
- SELL (selectin L)
- MAB21L1 (mab-21 like 1)
- PPP1R26 (protein phosphatase 1 regulatory subunit 26)
- CYSLTR2 (cysteinyl leukotriene receptor 2)
- RASA2 (RAS p21 protein activator 2)
- TTC4 (tetratricopeptide repeat domain 4)
- FANCG (FA complementation group G)
- ADAMTSL4 (ADAMTS like 4)
- CLPB (ClpB family mitochondrial disaggregase)
- MT1HL1 (metallothionein 1H like 1)
- TOMM22 (translocase of outer mitochondrial membrane 22)
- HGSNAT (heparan-alpha-glucosaminide N-acetyltransferase)
- IRF8 (interferon regulatory factor 8)
- LAMA1 (laminin subunit alpha 1)
- PRY (PTPN13 like Y-linked)
- FSHB (follicle stimulating hormone subunit beta)
- PPP4C (protein phosphatase 4 catalytic subunit)
- IL15RA (interleukin 15 receptor subunit alpha)
- HHAT (hedgehog acyltransferase)
- NOTCH4 (notch receptor 4)
- TP53BP1 (tumor protein p53 binding protein 1)
- EPHA4 (EPH receptor A4)
- CCP110 (centriolar coiled-coil protein 110)
- ZFHX4 (zinc finger homeobox 4)
- IGLL3P (immunoglobulin lambda like polypeptide 3, pseudogene)
- CYP26B1 (cytochrome P450 family 26 subfamily B member 1)
- SLC1A2 (solute carrier family 1 member 2)
- PLGRKT (plasminogen receptor with a C-terminal lysine)
- LIF (LIF interleukin 6 family cytokine)
- CLDN17 (claudin 17)
- SLC67A1-AS (SLC67A1 antisense RNA)
- RCOR3 (REST corepressor 3)
- STUM (stum, mechanosensory transduction mediator homolog)
- DCUN1D2 (defective in cullin neddylation 1 domain containing 2)
- KIR3DS1 (killer cell immunoglobulin like receptor, three Ig domains and short cytoplasmic tail 1)
- CRB1 (crumbs cell polarity complex component 1)
- SLPI (secretory leukocyte peptidase inhibitor)
- ASTE1 (asteroid structure-specific endonuclease 1)
- TTTY15 (testis expressed transcript, Y-linked 15)
- SNX6 (sorting nexin 6)
- METTL4 (methyltransferase 4, N6-adenosine)
- BBC3 (BCL2 binding component 3)
- HSD3B2 (hydroxy-delta-5-steroid dehydrogenase, 3 beta- and steroid delta-isomerase 2)
- PANK4 (pantothenate kinase 4 (inactive))
- CCNP (cyclin P)
- ITGA5 (integrin subunit alpha 5)
- RGP1 (RGP1 partner of RAB6A GEF complex)
- MINDY3 (MINDY lysine 48 deubiquitinase 3)
- BEST1 (bestrophin 1)
- PHACTR4 (phosphatase and actin regulator 4)
- DYRK4 (dual specificity tyrosine phosphorylation regulated kinase 4)
- HSPB6 (heat shock protein family B (small) member 6)
- KCNK5 (potassium two pore domain channel subfamily K member 5)
- LMAN2L (lectin, mannose binding 2 like)
- CD3E (CD3 epsilon subunit of T-cell receptor complex)
- GAMT (guanidinoacetate N-methyltransferase)
- GUCA2A (guanylate cyclase activator 2A)
- PC (pyruvate carboxylase)
- KIFC1 (kinesin family member C1)
- GUCY2D (guanylate cyclase 2D, retinal)
- EIF2AK2 (eukaryotic translation initiation factor 2 alpha kinase 2)
- TUBG2 (tubulin gamma 2)
- COCH (cochlin)
- TM4SF5 (transmembrane 4 L six family member 5)
- HMBOX1 (homeobox containing 1)
- OCEL1 (occludin/ELL domain containing 1)
- ARSA (arylsulfatase A)
- DPP3 (dipeptidyl peptidase 3)
- CBY1 (chibby 1, beta catenin antagonist)
- BARD1 (BRCA1 associated RING domain 1)
- OPRK1 (opioid receptor kappa 1)
- AXIN1 (axin 1)
- PPARGC1A (PPARG coactivator 1 alpha)
- GRHL2 (grainyhead like transcription factor 2)
- SH2D4A (SH2 domain containing 4A)
- SLC8B1 (solute carrier family 8 member B1)
- RRH (retinal pigment epithelium-derived rhodopsin homolog)
- SLC28A1 (solute carrier family 28 member 1)
- TRPS1 (transcriptional repressor GATA binding 1)
- FOXF1 (forkhead box F1)
- ALPK1 (alpha kinase 1)
- DCPS (decapping enzyme, scavenger)
- LRRC20 (leucine rich repeat containing 20)
- MINDY1 (MINDY lysine 48 deubiquitinase 1)
- FLCN (folliculin)
- PITPNM1 (phosphatidylinositol transfer protein membrane associated 1)
- GLRA2 (glycine receptor alpha 2)
- KLK12 (kallikrein related peptidase 12)
- KRT85 (keratin 85)
- CEP41 (centrosomal protein 41)
- TSHB (thyroid stimulating hormone subunit beta)
